Organism: Homo sapiens
Source: Harmonizome dataset CM4AI KOLF21J CRISPRi Gene Perturbation Atlas
Set type: gene perturbation
Association: gene-gene perturbation associations by differential expression of gene A following perturbation of gene B
Measurement: gene expression by RNA-seq

Increased expression (349):
PCDHB12, PTX3, SLC16A13, DDIT4L, NXPH3, C5orf63, CYB561D1, CNTNAP4, MYBPC1, ZBTB42, CCDC62, FAM131B, SKOR1, AADACL3, MTTP, LRRTM2, RXFP1, SACK1E, MAP1LC3C, TMEM229B, PKNOX2, SMPDL3A, ZNF98, AKAP3, COL19A1,
KIRREL2, PDE6G, GRHL3, ZNF502, CDH5, CDH9, MS4A4E, KCNJ2, DSG3, MSC, GPRIN1, SLC37A4, SP6, LVRN, NMUR2, SERTM1, ZNF804A, RNASE1, RNASEL, TSHR, TMEM184A, FXYD2, CLEC2A, LCA5L, SLC44A4,
C1R, S100A1, EFNA1, FAM86B2, SLC23A1, TGFB3, SERF1B, TNFAIP2, B3GALT4, PTGER2, HAPLN4, KLRK1, LEFTY1, SLCO1B1, OXCT2, PHYHIPL, CORIN, MLPH, KRABD3, SMIM41, FCSK, ARSL, STYXL2, GPAT3, SLC7A13,
ELFN2, RAG1, SAPCD2, RCAN1, PANK4, C1orf74, CAPN9, ALX1, MYOCOS, CFAP418, JAML, SLC67A1, DNAAF19, TMSB15C, APP-DT, LINC02762, LOC124904542, FYB2, PEAK3, ZNF723, TEX46, H2BC11, ITPRID1, TAFA1, CFAP157,
PLEKHA2, CXCL13, DUSP2, PRR4, MYOC, CFAP46, SLC9A2, MIA, PGF, CGREF1, ZNF572, CDK3, CD79B, ANXA10, NPHP4, ZSWIM3, ERVFRD-1, OVOL1, SLC10A1, RBM46, ANO9, TMPRSS5, NBPF14, RDH8, DOK7,
CMKLR1, F8, ABCA9, PRDM7, PRDM6, CSF1, TMEM114, STARD8, VCX3A, IRF6, CELA2B, CTAGE9, EFCC1, DGCR6, JAKMIP3, ABTB1, CD53, CDH10, MRAP, GABRR3, KCTD21, FIBIN, PCDHGA7, HCK, CXCR2,
AQP5, PTPRZ1, KIAA0513, FOXP2, ZNF365, PCDHGB7, NPPA, SRRM5, CERS3, CEBPE, CEBPA, CDC20B, RABGGTA, GPR18, MUC19, HELZ, CDH24, RBBP8NL, SLA, KLHL11, CLUL1, GPR150, PLA2G2A, ADAM12, KCP,
DENND2D, ADRA2B, GOLGA8H, GOLGA8N, LHX8, AOAH, PROK2, SLC31A2, FBXL22, CLIC2, SERPINI2, ARHGEF37, GLB1L2, GLRB, ART1, CTSK, SLC6A20, ADGRD1, UBXN10, GOLGA8R, PRSS51, FGF16, MMP19, MMP3, UAP1L1,
SLITRK3, POTEF, CACFD1, ADRA1A, GPR179, LRRC31, ZNF404, ROM1, KCNJ11, BCAS1, MS4A12, ZNF774, WDR24, POPDC2, KLHL26, ZXDB, DNAJC2, ANKRD11, PSMD13, ZNF791, FAT4, FOSL1, CYP27C1, OTUD7A, SLC27A4,
PTH2R, HHLA1, AJAP1, TSPAN11, TDP2, HACL2, RNF220, FERMT1, GGT1, DENND6A, THAP4, EMC3, ATXN7L1, FNDC10, BMERB1, CTNND1, MEAK7, TK1, TENM2, TEX2, ZNF33B, PPL, NEGR1, EXOSC10, DCP2,
WDR41, ARHGEF7, IGSF1, SLC38A6, ILKAP, ERBB4, LIN28B, RPS27L, CIP2A, HPRT1, GK5, CLCN3, PGAP2, CDC42EP4, ERCC6, RBM47, RCC1, MTA1, CANT1, ANGEL1, SLC15A2, PDE6B, HUS1, WNT5A, AKR1C3,
TSPYL2, HSF2BP, FBXO41, ARFRP1, SV2B, HECW2, KCNB1, ZFAT, EXOG, WBP1, POLR2A, CHD9NB, SLIT2, CHD6, C12orf76, ZNF845, PCMT1, ELP3, FLOT1, PGAM1, CDKN1A, CPQ, SPOP, VPS8, FOXP4,
ERCC1, GTPBP10, MRPL40, PSENEN, SSBP2, USP47, PFN4, CPLANE2, CDKN2D, DSCAML1, MAGI1, RAB3A, ZNF582, ZNF879, NBPF26, SCAND3, C10orf105, RUNX1, KIRREL3, C2CD5, AR, SLC35G1, TAF5L, ZFHX4, NDC1,
TRIM23, SIGIRR, STK3, FAM168B, RHOT1, HOOK2, ECT2L, TBK1, PLEKHA6, ZNF90, NSG2, AMH, EOLA1, CCDC152, NANOS1, HHAT, NYAP1, RTL5, LCK, ARL5A, PANK3, C17orf75, MTMR6, GET3

Decreased expression (200):
COBLL1, FMO5, C8orf88, SF3B4, DOCK2, TRABD, CELF1, MYOCD, CLK4, OTUD7B, LYSMD2, REXO1, TSSC4, MICAL3, SLFN12, MALRD1, PIN1, RHOD, TCF7, TMEM63C, NEMP2, GALK1, ZDHHC4, CNNM4, ABCB6,
PWP1, TRANK1, SOX4, FAM53B, FGD5, RAE1, PDIA5, CDV3, RRM2B, BRSK1, DHODH, TEX22, TMEM94, HMGN2, TAFA4, LIPI, NAA80, ASB13, PHKG1, PAPPA2, GUCY1B1, LCN10, LACC1, CCR5AS, DDX28,
IL6R, SP8, SPACA9, ANKRD42, ST8SIA5, H3C11, OR2A42, BTBD7, ARVCF, PLEKHO2, PCDHA4, RASAL1, DENND3, FAM3B, GUCA1A, HIVEP3, CYB5R1, SPA17, METTL1, MED25, CDKL4, BST1, CTHRC1, SCN4B, CRB3,
GNAZ, METTL14, STAT5A, CCDC9, ACADVL, EPHA2, F13A1, NFATC1, FANK1, PRIMA1, CDHR1, HHIP, SMAD9, SLC2A4, MST1, NAGLU, AFP, OCA2, RFX5, KLHL18, KLK7, UNC5A, RAC1, XPOT, INSIG1,
ST14, SSTR2, SLC25A53, BCL2L2, TET1, SLC4A2, DTNBP1, UCKL1, RTF1, RBM4, ATP6V1B2, STXBP2, NTRK3, ZKSCAN2, ZNF500, SATB2, WDR83, RPS19BP1, AURKAIP1, ZNF787, SMIM7, IGSF9B, UPRT, MTHFR, GPD2,
RHOT2, HSP90B1, FKBP5, CENPW, PSMA2, SS18L2, C1D, EIF1, TMEM63A, MYRIP, ECM2, ACAA1, EIF2S2, GPATCH1, IL12RB2, PNPLA8, BSDC1, RARS1, TMEM147, ARK2N, SUMO1, KDSR, FDX2, TCF7L1, SYNGR3,
RPS6KA1, PSMA7, MIS18A, TRPM4, MT2A, NRCAM, TFAM, ACAD9, TRAF6, THAP12, SPATA24, RGPD2, DGKK, ZNF490, KIF21B, LRRC14, PIP4K2C, C19orf81, IMPDH2, ERH, DHX36, SFXN1, NUDT10, ZNF276, PBLD,
TRMT10A, ADAMTSL1, GPX3, GRID1, KIAA0408, CAB39L, PORCN, EBLN2, GABPB2, ZMAT1, TMEM52, CLTRN, EIF1AD, ZXDC, EPM2AIP1, BFAR, COQ8B, CYP2U1, ERVK3-1, CD320, MAPK1, KCNS3, PTPDC1, RNF138, PPP1R14B

Gene list: PRPF40A
PRP40 pre-mRNA processing factor 40 homolog A (S. cerevisiae).  (NCBI Entrez Gene Database, 55660)
